BRD-K51290057_-666_HEPG2_6.0_h_10.0_um
Homo sapiens, Harmonizome dataset LINCS L1000 CMAP Signatures of Differentially Expressed Genes for Small Molecules

Set type: small molecule perturbation
Association: gene-small molecule associations by differential expression of gene following small molecule perturbation
Measurement: gene expression by L1000 assay

Increased expression (56):
- GPX2 (glutathione peroxidase 2)
- AKR1C1 (aldo-keto reductase family 1 member C1)
- DAB2 (DAB adaptor protein 2)
- P4HA2 (prolyl 4-hydroxylase subunit alpha 2)
- HSPH1 (heat shock protein family H (Hsp110) member 1)
- S100P (S100 calcium binding protein P)
- C1QB (complement C1q B chain)
- IKZF1 (IKAROS family zinc finger 1)
- CD163 (CD163 molecule)
- TXNRD1 (thioredoxin reductase 1)
- NQO1 (NAD(P)H quinone dehydrogenase 1)
- SLC75A1 (solute carrier family 75 member 1)
- FXYD3 (FXYD domain containing ion transport regulator 3)
- ABCB6 (ATP binding cassette subfamily B member 6 (LAN blood group))
- HSPA1A (heat shock protein family A (Hsp70) member 1A)
- PIR (pirin)
- LMO4 (LIM domain only 4)
- S100A11 (S100 calcium binding protein A11)
- ACSL3 (acyl-CoA synthetase long chain family member 3)
- TFPI (tissue factor pathway inhibitor)
- COL4A5 (collagen type IV alpha 5 chain)
- 1060P11.3
- S100A9 (S100 calcium binding protein A9)
- NRCAM (neuronal cell adhesion molecule)
- MLF1 (myeloid leukemia factor 1)
- NEU1 (neuraminidase 1)
- LCN2 (lipocalin 2)
- DNAJB1 (DnaJ heat shock protein family (Hsp40) member B1)
- ALDH3A1 (aldehyde dehydrogenase 3 family member A1)
- CYBA (cytochrome b-245 alpha chain)
- SRGN (serglycin)
- ABCG1 (ATP binding cassette subfamily G member 1)
- DUSP3 (dual specificity phosphatase 3)
- DDIT4 (DNA damage inducible transcript 4)
- EMX2 (empty spiracles homeobox 2)
- SERPINE1 (serpin family E member 1)
- SLC7A11 (solute carrier family 7 member 11)
- SLPI (secretory leukocyte peptidase inhibitor)
- HSPA8 (heat shock protein family A (Hsp70) member 8)
- MAFB (MAF bZIP transcription factor B)
- AKR1C2 (aldo-keto reductase family 1 member C2)
- S100A8 (S100 calcium binding protein A8)
- HSPA6 (heat shock protein family A (Hsp70) member 6)
- TCN1 (transcobalamin 1)
- HOXA5 (homeobox A5)
- SLCO2B1 (solute carrier organic anion transporter family member 2B1)
- CLU (clusterin)
- GCLM (glutamate-cysteine ligase modifier subunit)
- MAPKAPK5 (MAPK activated protein kinase 5)
- HSP90B1 (heat shock protein 90 beta family member 1)
- MNAT1 (MNAT1 component of CDK activating kinase)
- SERPINH1 (serpin family H member 1)
- CAPN6 (calpain 6)
- ABHD4 (abhydrolase domain containing 4, N-acyl phospholipase B)
- HMOX1 (heme oxygenase 1)
- ME1 (malic enzyme 1)

Decreased expression (27):
- IGL (immunoglobulin lambda locus)
- GAL (galanin and GMAP prepropeptide)
- ALDOB (aldolase, fructose-bisphosphate B)
- TCF4 (transcription factor 4)
- PPL (periplakin)
- IGFBP5 (insulin like growth factor binding protein 5)
- AREG (amphiregulin)
- FSTL1 (follistatin like 1)
- EREG (epiregulin)
- SPARC (secreted protein acidic and cysteine rich)
- HPGD (15-hydroxyprostaglandin dehydrogenase)
- TMSB15A (thymosin beta 15A)
- CST6 (cystatin E/M)
- AZGP1 (alpha-2-glycoprotein 1, zinc-binding)
- SOX11 (SRY-box transcription factor 11)
- GATM (glycine amidinotransferase)
- MX1 (MX dynamin like GTPase 1)
- ADIRF (adipogenesis regulatory factor)
- CCND1 (cyclin D1)
- PRPF4 (pre-mRNA splicing tri-snRNP complex factor PRPF4)
- GJA1 (gap junction protein alpha 1)
- FHL1 (four and a half LIM domains 1)
- RGS5 (regulator of G protein signaling 5)
- CDH1 (cadherin 1)
- SERPINB9 (serpin family B member 9)
- SUPV3L1 (Suv3 like RNA helicase)
- CXADR (CXADR cell adhesion molecule)
